Organism: Homo sapiens
Source: Harmonizome dataset LINCS L1000 CMAP Signatures of Differentially Expressed Genes for Small Molecules
Set type: small molecule perturbation
Association: gene-small molecule associations by differential expression of gene following small molecule perturbation
Measurement: gene expression by L1000 assay

Increased expression (18):
1060P11.3, AKR1C1, AQP9, CXCL10, DDIT4, HMOX1, HSPA1A, IGL, KDM3A, NRIP3, PTPRE, RFX5, RORA, TCF4, TGFBI, TSKU, UCHL1, VEGFA

Decreased expression (12):
- ALDOB (aldolase, fructose-bisphosphate B)
- APOD (apolipoprotein D)
- CCNE2 (cyclin E2)
- DPP4 (dipeptidyl peptidase 4)
- EFEMP1 (EGF-like fibulin extracellular matrix protein 1)
- IFITM2 (interferon induced transmembrane protein 2)
- INPP4B (inositol polyphosphate-4-phosphatase type II B)
- LAMB1 (laminin subunit beta 1)
- MAGEA3 (MAGE family member A3)
- MYOF (myoferlin)
- RFC2 (replication factor C subunit 2)
- ZNF185 (zinc finger protein 185 with LIM domain)

Gene set: BRD-U32365159_-666_MCF7_6.0_h_10.0_um
